Set: olaparib_SNU-1
Species: Homo sapiens
Database: Harmonizome dataset Tahoe Therapeutics Tahoe 100M Perturbation Atlas
Description: olaparib perturbation in SNU-1 cell line (Tahoe Therapeutics)
Set type: drug perturbation
Association: gene-drug perturbation associations by differential expression of gene following drug perturbation
Measurement: gene expression by RNA-seq

Increased expression (100):
- EEF1A1 (eukaryotic translation elongation factor 1 alpha 1)
- DSCAM (DS cell adhesion molecule)
- PRELID2 (PRELI domain containing 2)
- ADAM10 (ADAM metallopeptidase domain 10)
- GBE1 (1,4-alpha-glucan branching enzyme 1)
- TXNRD1 (thioredoxin reductase 1)
- RBM39 (RNA binding motif protein 39)
- ZNF292 (zinc finger protein 292)
- ITGB1 (integrin subunit beta 1)
- GOLGA4 (golgin A4)
- FLNB (filamin B)
- PPP2R2A (protein phosphatase 2 regulatory subunit Balpha)
- PPP3CA (protein phosphatase 3 catalytic subunit alpha)
- EZR (ezrin)
- CCNL1 (cyclin L1)
- KDM3A (lysine demethylase 3A)
- SAMD4A (sterile alpha motif domain containing 4A)
- TBC1D5 (TBC1 domain family member 5)
- ANK2 (ankyrin 2)
- SMYD3 (SET and MYND domain containing 3)
- OGA (O-GlcNAcase)
- NAMPT (nicotinamide phosphoribosyltransferase)
- RNF145 (ring finger protein 145)
- RPL3 (ribosomal protein L3)
- ZNF608 (zinc finger protein 608)
- NCKAP1 (NCK associated protein 1)
- CAMTA1 (calmodulin binding transcription activator 1)
- GSK3B (glycogen synthase kinase 3 beta)
- PYGB (glycogen phosphorylase B)
- HIVEP2 (HIVEP zinc finger 2)
- PICALM (phosphatidylinositol binding clathrin assembly protein)
- BNIP3 (BCL2 interacting protein 3)
- PTBP2 (polypyrimidine tract binding protein 2)
- CDC73 (cell division cycle 73)
- RTN4 (reticulon 4)
- ADAM9 (ADAM metallopeptidase domain 9)
- SPTAN1 (spectrin alpha, non-erythrocytic 1)
- EIF4B (eukaryotic translation initiation factor 4B)
- NBAS (NBAS subunit of NRZ tethering complex)
- YEATS2 (YEATS domain containing 2)
- METTL15 (methyltransferase 15, mitochondrial 12S rRNA N4-cytidine)
- SEC23A (SEC23 homolog A, COPII component)
- PLPP3 (phospholipid phosphatase 3)
- VMP1 (vacuole membrane protein 1)
- KDM6A (lysine demethylase 6A)
- UBR5 (ubiquitin protein ligase E3 component n-recognin 5)
- AKAP9 (A-kinase anchoring protein 9)
- BTAF1 (B-TFIID TATA-box binding protein associated factor 1)
- HSPA9 (heat shock protein family A (Hsp70) member 9)
- RB1CC1 (RB1 inducible coiled-coil 1)
- FAM13A (family with sequence similarity 13 member A)
- TMEM65 (transmembrane protein 65)
- ANKRD36 (ankyrin repeat domain 36)
- COG5 (component of oligomeric golgi complex 5)
- MGAT5 (alpha-1,6-mannosylglycoprotein 6-beta-N-acetylglucosaminyltransferase)
- ARRDC3 (arrestin domain containing 3)
- BTBD9 (BTB domain containing 9)
- UBA6 (ubiquitin like modifier activating enzyme 6)
- NPM1 (nucleophosmin 1)
- ZMYM2 (zinc finger MYM-type containing 2)
- TFG (trafficking from ER to golgi regulator)
- TGFBR3 (transforming growth factor beta receptor 3)
- TPD52 (tumor protein D52)
- TOP2B (DNA topoisomerase II beta)
- AUH (AU RNA binding methylglutaconyl-CoA hydratase)
- TRIO (trio Rho guanine nucleotide exchange factor)
- TMF1 (TATA element modulatory factor 1)
- XPO1 (exportin 1)
- LUC7L3 (LUC7 like 3 pre-mRNA splicing factor)
- VPS13A (vacuolar protein sorting 13 homolog A)
- CDC42BPA (CDC42 binding protein kinase alpha)
- RBM25 (RNA binding motif protein 25)
- ECPAS (Ecm29 proteasome adaptor and scaffold)
- PNISR (PNN interacting serine and arginine rich protein)
- PDE4D (phosphodiesterase 4D)
- PDGFC (platelet derived growth factor C)
- BCAS3 (BCAS3 microtubule associated cell migration factor)
- VPS13B (vacuolar protein sorting 13 homolog B)
- HDAC9 (histone deacetylase 9)
- BRWD1 (bromodomain and WD repeat domain containing 1)
- CTNND1 (catenin delta 1)
- DENND4A (DENN domain containing 4A)
- YTHDC1 (YTH N6-methyladenosine RNA binding protein C1)
- CDK19 (cyclin dependent kinase 19)
- TRA2A (transformer 2 alpha homolog)
- PIAS2 (protein inhibitor of activated STAT 2)
- PUM2 (pumilio RNA binding family member 2)
- HOOK2 (hook microtubule tethering protein 2)
- SKIC3 (SKI3 subunit of superkiller complex)
- MBD5 (methyl-CpG binding domain protein 5)
- PSAT1 (phosphoserine aminotransferase 1)
- OGT (O-linked N-acetylglucosamine (GlcNAc) transferase)
- QKI (QKI, KH domain containing RNA binding)
- ZBTB20 (zinc finger and BTB domain containing 20)
- PARP4 (poly(ADP-ribose) polymerase family member 4)
- MED13L (mediator complex subunit 13L)
- ZCCHC7 (zinc finger CCHC-type containing 7)
- PTK2 (protein tyrosine kinase 2)
- EXT1 (exostosin glycosyltransferase 1)
- TBC1D22A (TBC1 domain family member 22A)

Decreased expression (100):
GAPDH CPED1 RBMS3 PTMA B3GALT1 FOXP1 SCD HSPA5 HSP90B1 BMP10 ACTG1 PDE4B TPT1 PABPC1 NFAT5 LOC112694756 CCND1 RPS8 RPL35A HSPB1 RPLP1 ARL4C RPL31 HSPH1 GLI3
ZMYND8 NPAS2 ENO1 EEF2 NFE2L2 HSP90AA1 CYB5B NBEA CITED2 VCL POTEF EGFR DUSP4 RPS6 RPLP0 S100A6 DLG1 S100A4 TMSB4X UNC13A SLC1A3 PDE7B PDIA3 SOX6 PFN1
LDHA LOC102724023 RPL12 PHLDA1 ANKRD17 IFI16 FTL CUX1 RPS24 RPLP2 RPS3 ONECUT2 TNFRSF11B RPS13 RPS25 CAMKMT RPS23 SP100 VDAC1 RPL27A TJP1 GNB1 KPNB1 EIF1 EPS8
CALM1 RACK1 ZNF438 TM4SF1 PGK1 PKM HSPD1 NAP1L1 ANXA1 DUSP6 RPL34 HMGB1 TBCA RPL19 MTHFD1L FER1L6 RPL23 MYO5C PPDPF RSL1D1 RPL8 RPS16 CRPPA LARP1 MKI67
